# CRCGN011_HEPG2_24H:F19

Organism: Homo sapiens
Source: Harmonizome dataset Carcinogenome Chemical Perturbation Carcinogenicity Signatures
Set type: small molecule perturbation
Association: gene-small molecule perturbation associations by differential expression of gene following small molecule perturbation
Measurement: gene expression by L1000 assay

prednisolone 39.6 um perturbation at 24 h in HEPG2 (Carcinogenome)

Increased expression (43):
- ABCC5 (ATP binding cassette subfamily C member 5)
- TESK1 (testis associated actin remodelling kinase 1)
- PHKG2 (phosphorylase kinase catalytic subunit gamma 2)
- NUDT9 (nudix hydrolase 9)
- PPARG (peroxisome proliferator activated receptor gamma)
- STIMATE (STIM activating enhancer)
- ADRB2 (adrenoceptor beta 2)
- PEX11A (peroxisomal biogenesis factor 11 alpha)
- KLHL9 (kelch like family member 9)
- CLPX (caseinolytic mitochondrial matrix peptidase chaperone subunit X)
- TLR4 (toll like receptor 4)
- PLS1 (plastin 1)
- CASP2 (caspase 2)
- SLC75A1 (solute carrier family 75 member 1)
- COL11A1 (collagen type XI alpha 1 chain)
- CYCS (cytochrome c, somatic)
- GPER1 (G protein-coupled estrogen receptor 1)
- NFKBIA (NFKB inhibitor alpha)
- NFATC4 (nuclear factor of activated T cells 4)
- GPATCH8 (G-patch domain containing 8)
- SMIM40 (small integral membrane protein 40)
- NSDHL (NAD(P) dependent 3-beta-hydroxysteroid dehydrogenase NSDHL)
- TNIP2 (TNFAIP3 interacting protein 2)
- SSBP2 (single stranded DNA binding protein 2)
- DDIT4 (DNA damage inducible transcript 4)
- TCFL5 (transcription factor like 5)
- ZNF589 (zinc finger protein 589)
- TREM1 (triggering receptor expressed on myeloid cells 1)
- CCL4 (C-C motif chemokine ligand 4)
- UBAP1 (ubiquitin associated protein 1)
- CD40 (CD40 molecule)
- GORASP1 (golgi reassembly stacking protein 1)
- WDR7 (WD repeat domain 7)
- TNFSF12 (TNF superfamily member 12)
- CREB3L4 (cAMP responsive element binding protein 3 like 4)
- CDC45 (cell division cycle 45)
- EXOSC4 (exosome component 4)
- TNF (tumor necrosis factor)
- PDE8B (phosphodiesterase 8B)
- INSIG2 (insulin induced gene 2)
- LTA (lymphotoxin alpha)
- GATA2 (GATA binding protein 2)
- SIAH2 (siah E3 ubiquitin protein ligase 2)

Decreased expression (28):
ADI1, LDHD, ITGAE, SLC7A5, HEATR1, IARS2, GDF15, PLK1, NGRN, UBE3C, ARID5B, MAPK13, FABP5, PRPF4, TLE1, LSM5, FIS1, AZGP1, MAP4K4, NDFIP1, ITGA5, NAXD, METTL16, PLEKHJ1, HLA-DMA,
CCNH, NVL, LAP3
